Set: PHA-00745360-4381
Species: Homo sapiens
Database: Harmonizome dataset CMAP Signatures of Differentially Expressed Genes for Small Molecules
Set type: small molecule perturbation
Association: gene-small molecule associations by differential expression of gene following small molecule perturbation
Measurement: gene expression by microarray

Increased expression (100):
A4GNT, ABCG4, AFF2, ALDOB, AP3B2, APOC1, ARHGAP24, ART1, ARVCF, ATF7IP, ATP6V0A2, BLK, CAMKK2, CD58, CEACAM1, CHRNA10, CLTA, COQ8B, CPEB3, ECM1, ELN, EMID1, EN2, ERN1, EXOG,
FBXL7, FOXP3, GLIPR1, GPATCH4, GPER1, GPLD1, H2AC4, HROB, IFI27, IFI6, IFIT1, IFITM1, IL10, INO80D, ITGA9, ITPR2, KCNIP1, KCNJ5, KCNMB2, KCNN1, KMT2A, LEPR, LIMK1, LLPH, LRRFIP1,
MAP2K5, MR1, MRPL41, MST1, MYL4, NPAT, NPY4R, NR4A2, NR6A1, NTRK3, NUP54, OAS1, OR10J1, OR2H2, PAK4, PAX8, PCDHGA3, PLCL1, PLVAP, POPDC3, POU4F2, PPFIBP2, PPP2CB, PREX2, PRKACG,
PSG6, PTPRCAP, REL, RNASEL, SCN4A, SH3GL3, SLC43A1, SLC66A1, SLC6A6, SLCO2A1, SOX15, SPDEF, TBX3, TMEM254, TTC39A, UCHL1, UNC5B, USP22, WSCD1, XYLB, ZER1, ZFP36L1, ZNF236, ZNF821, ZPR1P1

Decreased expression (98):
OTOR, ZNF250, SCGB2A2, TMEM209, TSNAXIP1, POU3F2, STIM1, GREB1L, TCP10L3, ZBTB22, VNN2, TMEM8B, SETBP1, ADGRE3, GNG7, PDE8B, HEY2, ACTL8, ZC2HC1C, HOXA4, ZNF137P, LINC01587, EXOC6B, CD8A, LONRF3,
POM121L2, PCDHB3, RAD54L2, GFI1, FGL1, PLA2G3, ZNF639, OPRPN, TMEM40, KCNA6, SAYSD1, FGF22, CIDEB, GSTP1, SNTA1, SLIT2, TLR5, LGALS9, NPR3, LAMA3, DNASE1L2, SPRR1B, FSHB, SRPX, DNAI7,
SETD1B, VEGFC, IDI2-AS1, HAMP, GABRD, SSTR5, JHY, OR7E47P, CFHR4, PRR4, DNAH17, SETD1A, PAK6, RAB40C, JCAD, NNAT, PTGER2, C8orf44, HPS6, GPRC5D, CD70, TMPRSS4, CTSF, S100A7, ERC2-IT1,
DNMT3A, ZMAT4, DNAI4, SGCE, KHDRBS3, TM4SF4, GPR3, DPYS, TFF2, ARHGEF17, TEX14, NTF3, RSPH14, XAB2, MMRN2, KCTD17, CORT, OLFML2A, TNFRSF17, A2M, GATA4, H2AC13, MYL5
